# NSUN7

Organism: Homo sapiens
Source: CM4AI KOLF21J CRISPRi Gene Perturbation Atlas, Harmonizome

Up-regulated genes (192):
A3GALT2, ADAMTSL5, ADCY7, ADIG, ALX4, AMACR, AMFR, ANKRD53, ANKRD63, ANXA10, APOBEC3H, AQP6, ARR3, ASMTL, ASPN, ATG7, AVPR1A, AXIN1, B4GALNT1, BMP5, C1orf105, C1RL, C7orf57, CA1, CAGE1,
CALHM5, CAPG, CARD6, CATSPERH, CATSPERZ, CCDC152, CCDC172, CCL15, CCNP, CCR10, CD22, CD52, CEP164, CES5A, CFAP99, CFHR3, CHST2, CLCA1, CLDN9, CLEC3A, CLEC4D, CLK1, COL17A1, COMP, CPEB2,
CRHBP, CSRP3, CST4, CSTA, CTRB1, DCAF8L2, DEFB109B, DIRAS2, DNTT, EGR2, EIF2S1, ENTPD8, EP400, EXOSC6, F7, FAM135B, FAM25A, FCN1, FGFBP2, FIMP1, FMR1NB, GARIN6, GK3, GNRHR, GOLGA8R,
GPRIN2, GRP, GSTA1, HAO2, HEPACAM, HNRNPDL, HRG, IGBP1, IHO1, IL13, IRAG2, ITPKA, KCNA2, KCNA4, KCNA5, KCTD7, KDM7A, KLF1, LGALS2, LHX8, LOC124906010, LRRC26, LRRC74A, LRRN4CL, MAGEA9B,
MAJIN, MAP3K3, MATCAP2, MCL1, MCM5, MEX3A, MINAR2, MNX1, MS4A6A, MT3, MUC20, MYOC, NAA11, NHLRC4, NNMT, NUDT18, NXNL1, OLFM4, OR14A2, P2RX1, P2RX6, PADI1, PCDHGA3, PCGF3, PDK4,
PDP1, PGAP4, PGAP6, PLA2G4D, PLA2G4E, PLB1, PLEKHM3, PLN, PNOC, PODN, POU1F1, PPP4R3B, PRDM7, PRICKLE4, PRIMA1, PRR20G, PRRT1B, PRSS36, PTPN22, PTPRH, RASL10B, RBBP7, RBM10, RBM11, RPS6KB2,
RSAD2, RSPO3, RXFP2, SERPINB1, SH3TC1, SHC2, SHISA3, SLC17A3, SLC26A4, SLC28A3, SLC2A2, SLC35G5, SLC5A3, SMPD1, SPINK9, SPRR2B, SYCP2, TEX38, TEX48, THEM5, THTPA, TLR4, TMEM176B, TMEM38B, TMEM71,
TMPRSS11D, TMT1B, TREH, TTC7A, TTLL11, TUBB1, UCK2, UGT2B10, UNC93A, UNK, UQCRB, USP33, USP48, USP50, WFIKKN2, ZC3H11C, ZFP92
